# CPC017 SKB 24H-way 213613-10.0

Organism: Homo sapiens
Source: Enrichr library LINCS L1000 Chem Pert
Set type: genes differentially expressed after treatment with a drug or compound
Resource: https://clue.io/

Up-regulated or higher (83):
- EPB41L1 (erythrocyte membrane protein band 4.1 like 1)
- LOC644450
- TMEM231 (transmembrane protein 231)
- ELSPBP1 (epididymal sperm binding protein 1)
- FBXW10B (F-box and WD repeat domain containing 10B)
- PSMD9 (proteasome 26S subunit, non-ATPase 9)
- NPBWR2 (neuropeptides B and W receptor 2)
- LRRC41 (leucine rich repeat containing 41)
- ARFRP1 (ARF related protein 1)
- KRT5 (keratin 5)
- ARHGAP28 (Rho GTPase activating protein 28)
- LIMK2 (LIM domain kinase 2)
- ABCC6 (ATP binding cassette subfamily C member 6)
- KRT84 (keratin 84)
- BRCA2 (BRCA2 DNA repair associated)
- PMPCA (peptidase, mitochondrial processing subunit alpha)
- CEP72 (centrosomal protein 72)
- EML4 (EMAP like 4)
- ACVR2B (activin A receptor type 2B)
- OLR1 (oxidized low density lipoprotein receptor 1)
- CLCA2 (chloride channel accessory 2)
- PMP22 (peripheral myelin protein 22)
- ITGB3 (integrin subunit beta 3)
- TGFBR2 (transforming growth factor beta receptor 2)
- APOOL (apolipoprotein O like)
- DCUN1D4 (defective in cullin neddylation 1 domain containing 4)
- SNX13 (sorting nexin 13)
- TMEM164 (transmembrane protein 164)
- ASGR2 (asialoglycoprotein receptor 2)
- DPY19L2P2 (DPY19L2 pseudogene 2)
- ATP6V0E1 (ATPase H+ transporting V0 subunit e1)
- NFX1 (nuclear transcription factor, X-box binding 1)
- CUL9 (cullin 9)
- TRAK2 (trafficking kinesin protein 2)
- ARL6IP4 (ARF like GTPase 6 interacting protein 4)
- NRG1 (neuregulin 1)
- OCM2 (oncomodulin 2)
- HNRNPH3 (heterogeneous nuclear ribonucleoprotein H3)
- IFNA2 (interferon alpha 2)
- RARB (retinoic acid receptor beta)
- KNOP1 (lysine rich nucleolar protein 1)
- ZNF821 (zinc finger protein 821)
- CCR2 (C-C motif chemokine receptor 2)
- TBC1D9B (TBC1 domain family member 9B)
- KLRC3 (killer cell lectin like receptor C3)
- BCLAF1 (BCL2 associated transcription factor 1)
- CLCNKB (chloride voltage-gated channel Kb)
- ANO1 (anoctamin 1)
- EFCAB14 (EF-hand calcium binding domain 14)
- VCAM1 (vascular cell adhesion molecule 1)
- GFAP (glial fibrillary acidic protein)
- BPESC1 (blepharophimosis, epicanthus inversus and ptosis candidate 1)
- NOX4 (NADPH oxidase 4)
- ALDH3B1 (aldehyde dehydrogenase 3 family member B1)
- ABCC8 (ATP binding cassette subfamily C member 8)
- LDB3 (LIM domain binding 3)
- PIK3C3 (phosphatidylinositol 3-kinase catalytic subunit type 3)
- DNPH1 (2'-deoxynucleoside 5'-phosphate N-hydrolase 1)
- IER3IP1 (immediate early response 3 interacting protein 1)
- PNLIPRP2 (pancreatic lipase related protein 2 (gene/pseudogene))
- EPS8 (EGFR pathway substrate 8, signaling adaptor)
- LOC100507009
- SMARCC1 (SWI/SNF related BAF chromatin remodeling complex subunit C1)
- BMAL1 (basic helix-loop-helix ARNT like 1)
- BRAP (BRCA1 associated protein)
- BAHCC1 (BAH domain and coiled-coil containing 1)
- ITM2B (integral membrane protein 2B)
- HNRNPA3 (heterogeneous nuclear ribonucleoprotein A3)
- PPIB (peptidylprolyl isomerase B)
- ZNF83 (zinc finger protein 83)
- NR2E3 (nuclear receptor subfamily 2 group E member 3)
- KCNF1 (potassium voltage-gated channel modifier subfamily F member 1)
- GLUL (glutamate-ammonia ligase)
- ST3GAL6 (ST3 beta-galactoside alpha-2,3-sialyltransferase 6)
- GTPBP4 (GTP binding protein 4)
- GATA3 (GATA binding protein 3)
- C6orf62 (chromosome 6 open reading frame 62)
- TNFRSF25 (TNF receptor superfamily member 25)
- NR2F6 (nuclear receptor subfamily 2 group F member 6)
- FAM234B (family with sequence similarity 234 member B)
- CDC42 (cell division cycle 42)
- BID (BH3 interacting domain death agonist)
- DRD1 (dopamine receptor D1)

Down-regulated or lower (94):
- PWP1 (PWP1 homolog, endonuclein)
- HAVCR1 (hepatitis A virus cellular receptor 1)
- CMPK1 (cytidine/uridine monophosphate kinase 1)
- CFAP68 (cilia and flagella associated protein 68)
- GZMK (granzyme K)
- CFAP410 (cilia and flagella associated protein 410)
- CNPPD1 (cyclin Pas1/PHO80 domain containing 1)
- API5 (apoptosis inhibitor 5)
- NR0B2 (nuclear receptor subfamily 0 group B member 2)
- CASKIN2 (CASK interacting protein 2)
- CHEK1 (checkpoint kinase 1)
- ERBB2 (erb-b2 receptor tyrosine kinase 2)
- EYA3 (EYA transcriptional coactivator and phosphatase 3)
- MIA2 (MIA SH3 domain ER export factor 2)
- SLC25A13 (solute carrier family 25 member 13)
- SYNRG (synergin gamma)
- ABCC5 (ATP binding cassette subfamily C member 5)
- STEAP1B (STEAP family member 1B)
- ARHGAP25 (Rho GTPase activating protein 25)
- SNHG32 (small nucleolar RNA host gene 32)
- INF2 (inverted formin 2)
- ABI2 (abl interactor 2)
- ACAA2 (acetyl-CoA acyltransferase 2)
- CD58 (CD58 molecule)
- COPZ1 (coat protein complex I subunit zeta 1)
- FBXO9 (F-box protein 9)
- ABI3BP (ABI family member 3 binding protein)
- GDF3 (growth differentiation factor 3)
- WSB1 (WD repeat and SOCS box containing 1)
- DMPK (DM1 protein kinase)
- PCBD1 (pterin-4 alpha-carbinolamine dehydratase 1)
- FBXL6 (F-box and leucine rich repeat protein 6)
- PIK3R3 (phosphoinositide-3-kinase regulatory subunit 3)
- AQP7 (aquaporin 7)
- GRN (granulin precursor)
- IL16 (interleukin 16)
- CNOT4 (CCR4-NOT transcription complex subunit 4)
- COMMD8 (COMM domain containing 8)
- IARS2 (isoleucyl-tRNA synthetase 2, mitochondrial)
- CORO1A (coronin 1A)
- CUL4B (cullin 4B)
- GMNN (geminin DNA replication inhibitor)
- CRYZ (crystallin zeta)
- CYLD (CYLD lysine 63 deubiquitinase)
- GRB10 (growth factor receptor bound protein 10)
- ING1 (inhibitor of growth family member 1)
- AMPD3 (adenosine monophosphate deaminase 3)
- COL4A3 (collagen type IV alpha 3 chain)
- PPP2R5D (protein phosphatase 2 regulatory subunit B'delta)
- KYAT3 (kynurenine aminotransferase 3)
- CDC42EP4 (CDC42 effector protein 4)
- DUSP4 (dual specificity phosphatase 4)
- CEP68 (centrosomal protein 68)
- BEX4 (brain expressed X-linked 4)
- APOC1 (apolipoprotein C1)
- CHP2 (calcineurin like EF-hand protein 2)
- PIN1 (peptidylprolyl cis/trans isomerase, NIMA-interacting 1)
- CHL1 (cell adhesion molecule L1 like)
- ITGB2 (integrin subunit beta 2)
- CLOCK (clock circadian regulator)
- ALOX5AP (arachidonate 5-lipoxygenase activating protein)
- IKBKE (inhibitor of nuclear factor kappa B kinase subunit epsilon)
- CFH (complement factor H)
- DCAF6 (DDB1 and CUL4 associated factor 6)
- ENSA (endosulfine alpha)
- TXNRD1 (thioredoxin reductase 1)
- ARMH3 (armadillo like helical domain containing 3)
- GJB3 (gap junction protein beta 3)
- PROM1 (prominin 1)
- ADAM17 (ADAM metallopeptidase domain 17)
- PPIL2 (peptidylprolyl isomerase like 2)
- C2CD2L (C2CD2 like)
- CTNNAL1 (catenin alpha like 1)
- JPT2 (Jupiter microtubule associated homolog 2)
- MAPK13 (mitogen-activated protein kinase 13)
- BLOC1S1 (biogenesis of lysosomal organelles complex 1 subunit 1)
- CACNB2 (calcium voltage-gated channel auxiliary subunit beta 2)
- LINC00574 (long independently transcribed non-coding RNA 574)
- CA12 (carbonic anhydrase 12)
- CXCR5 (C-X-C motif chemokine receptor 5)
- LONP2 (lon peptidase 2, peroxisomal)
- ITPK1 (inositol-tetrakisphosphate 1-kinase)
- C5 (complement C5)
- HESX1 (HESX homeobox 1)
- ATRAID (all-trans retinoic acid induced differentiation factor)
- CCL5 (C-C motif chemokine ligand 5)
- AKAP13 (A-kinase anchoring protein 13)
- IQGAP1 (IQ motif containing GTPase activating protein 1)
- ATP8B4 (ATPase phospholipid transporting 8B4 (putative))
- NFIL3 (nuclear factor, interleukin 3 regulated)
- FBN1 (fibrillin 1)
- SCP2 (sterol carrier protein 2)
- DTNA (dystrobrevin alpha)
- SPSB3 (splA/ryanodine receptor domain and SOCS box containing 3)
